# NOP10

Organism: Homo sapiens
Source: CM4AI KOLF21J CRISPRi Gene Perturbation Atlas, Harmonizome

Up-regulated genes (344):
C18orf63, TRMT2A, PICK1, PAX3, KLF4, ZNF843, ICAM5, MAU2, C10orf53, CCDC38, CYB561D1, ACP5, KCNK7, CD96, RAC2, CFAP90, TJP3, RTL4, CHMP7, SDHAF3, P2RY12, LOC124902436, FAM89A, CBLN3, CSRNP1,
POLM, RASGEF1C, LYPD1, OR14A2, BLACAT1, ITPK1, CDHR3, SULT2B1, NSDHL, OAZ3, HPCA, SPDYE16, ASB14, F2R, NUTM2G, GEN1, PWWP3B, VDR, APCDD1L, IL26, ALS2CL, IL15RA, MAN2B2, ICAM3, OLFM2,
TCFL5, TMEM187, PDCL2, ZNF2, MAGEE1, CLEC19A, MCHR1, TTBK1, SACK1H, ARHGAP24, LIN7B, PBX2, ITGA11, FLACC1, SSUH2, PDP1, KCNIP2, KEL, CD300A, NR4A2, PARVG, KCNK9, MUSK, NAT9, CBLN1,
TBC1D10A, EPN3, ALX3, ZNF750, MAB21L1, CEACAM8, PROB1, RHCE, KCNC2, AKR7A2, HES7, GLDC, EPHA3, PTPRA, ARHGAP15, CD160, CAMKK2, GPR171, TMEM41A, CYP26B1, LRRC39, ATOH8, PRELID1, CFAP45, CYP4X1,
OR2AJ1, ABI3, EIF4G1, TMEM94, GALNT4, OASL, VPS11, ZNF580, ANPEP, SPAM1, ATP6V1C1, PEAR1, CATSPERQ, MAGEB17, ENKUR, DUSP14, SLC2A4, PDGFRA, FITM1, PRDM1, ARSI, NOXRED1, FAM167B, TMEM156, MYH3,
PCDHGB1, KCNK10, NCMAP, RFESD, WNT4, SLC4A10, IQSEC3, NR0B1, RAD21, SLC22A8, SLC6A3, ANXA10, PABPC4L, ACSL5, ZCWPW1, CCDC158, H1-1, RYR2, IPO13, TSNAXIP1, CABP4, SUSD2, SUZ12, SNAP47, PNMA8A,
PIWIL1, ODAD1, IRX5, MINAR1, YOD1, TSLP, BCDIN3D, CARD6, CALY, OR2A42, ALG10B, H3C1, TM4SF18, TMPRSS5, B3GALT2, CRELD2, WAC, MYL11, LRRC75B, ITM2B, COL16A1, PHF10, DCLK1, TEDC1, RPL36,
GAL3ST2, CMKLR2, ACTMAP, SFXN3, CD248, CCNJL, DUSP13B, CD27, NECAB2, MADCAM1, NSG2, KCNC3, CCDC184, ADAM8, MAP6, PLEKHG4, COL19A1, RDH5, TUBA8, ZC3H11C, ANGPT2, NPC1, TMEM86B, ZNF671, KIAA2012,
KIF19, KCNJ10, KCNH8, HSH2D, FGF17, H3C7, SLC10A1, MPZ, PHF23, MRPL13, TMEM269, PDE2A, EMILIN3, C15orf62, LY6G5C, NPAP1, SH2D3A, KIF20A, LEFTY1, CNTNAP1, ZCCHC9, OVCH2, TOGARAM2, TNFRSF11B, CCDC110,
NT5E, HIVEP3, RP1L1, ACOT2, RGL4, VPS33B, PCDHB10, NONO, NPPC, PTCH2, RHBDF1, KCNJ2, ALOX12, RERGL, AURKA, PADI3, MAN2B1, IGSF22, FASTKD4, GJA4, MYO3B, ZEB1, ARL9, HLCS, SGMS2,
ZNF296, NANOS3, GPR75-ASB3, GPR146, SERTM1, PAQR9, C9orf153, SIGIRR, ACTRT3, CES3, CIMIP2C, EGFL8, GATA5, SNRPD2, AKAIN1, FOXR1, ANKRD61, RDH16, SLC52A1, H3C14, ANGPTL7, C17orf113, DACT2, ETV3L, PCDHA7,
FAM43A, KLK5, TAFA2, POLG2, GP1BA, PRSS53, MRTO4, SLC25A42, RIPPLY2, FUT6, LHX1, IGFBP7, SIRT2, TMEM184A, L1CAM, FIGNL1, PRODH, BHLHE40, CHRND, SSTR5, COX8C, ADGRG3, SPAG8, GBP4, YY1AP1,
RAB7A, PPP1R3C, ECT2L, CERS3, GGN, RTL5, SYT15, HELZ2, ANKRD53, ELL3, CLRN1, POU4F1, GDF3, OR4D9, TM4SF19, NT5C1A, CHTF8, C20orf144, CERS6, ABCB5, IRX4, TMEM229A, NKX3-1, TMEM200B, LRRC36,
CMTM1, PRSS54, ARAP2, ESPNL, IP6K2, FBXO40, DCAF4L1, ZNF783, FAM24B, AQP3, TTLL13, FERMT3, CPLX1, SPINK1, ZMYND10, RASL10A, LEF1, MEOX2, MRPL3
